Organism: Homo sapiens
Source: Harmonizome dataset GEO Signatures of Differentially Expressed Genes for Kinase Perturbations
Set type: kinase perturbation
Association: gene-kinase associations by differential expression of gene following perturbation of kinase
Measurement: gene expression by microarray

Increased expression (300):
SMOC2 RTP2 ATPSCKMT SMTN GDE1 PPP2CB FTH1 MGRN1 DUX1 SERPIND1 SLC35B4 MESD JTB AKR1C4 GYPE ATL3 WDR37 TIMP2 KCNMA1 PNPT1 NRIP3 TBC1D2 REXO2 TMIGD1 TCEAL1
CREB3L2 ATP2B4 MAGEA1 KEL B3GNT3 PTRH2 MCFD2 AP3S1 PRSS35 TPRG1L WWC1 TRIM22 PIGG MCOLN1 ASB6 UBE2D2 CLDN10 THAP7 PRDM2 MYOCD HCFC1R1 VRK3 ESR1 PNP ASRGL1
PLPP3 PNMA8A DNASE1L1 CCDC137 PRICKLE1 ZKSCAN5 C1orf122 MIF SIK2 DTWD1 MAVS BAG1 PLPP5 TMEM184B H1-2 NAF1 APPBP2 B3GALNT1 SYNJ2BP GIPC2 SERINC2 RGS4 TH PAG1 DDX56
PSMD7 ASMT GLB1L2 SF3B2 NCKAP1L RPP38-DT TMEM250 NDUFA3 BEST3 MTF1 UNC5A ATPAF1 TYRP1 PPP2R5A RASSF6 TARBP2 REP15 DDX3Y VPS52 CDKN1A F11R ELK4 CDS1 MACF1 GGT6
CHPF ATP6V1D KPLCE SEMA6A GPR107 LRRN3 GARIN3 PTPRR RASAL2 SLC25A48 COBL TMEM223 USP1 KCNE3 NENF LEO1 PARD6A DUSP3 NOL6 MYH15 FGA RGS17 ERAS PPIL2 AUTS2
GJC1 SORCS3 MAP3K9 NALCN CYP4F3 ITGAE ZBTB32 CCDC57 CD6 SDHAF2 SULT1C3 DNER HIGD1A LDLRAD2 CHTF8 NRAS AMMECR1 SEC22A EPHB2 ARFGEF2 TGOLN2 EPHA1 ZNF271P LUZP2 PDZD7
SFMBT1 UBA52 MAGEC2 MRPL34 ATP2A2 NDUFS3 DOCK8 TNFAIP3 AGER MMP13 FAM171A1 CYB5D1 SH3GL1 CSF3 PKNOX1 MRPL49 TMEM167A TNFAIP1 NDUFB9 H2BC12 INPP5J YRDC ZNF267 RPL17 EBNA1BP2
COMMD5 TEX9 IKBKG CD209 SLC2A2 EPB41L4B RGL1 COPS3 POLR2H NMT1 H2BC8 RBM39 CIB1 CLIC6 LZIC ARRB2 LAPTM5 SPOPL PSMA5 TRAPPC14 SAMD1 MAGEB18 TMCO1 SEC11C EBF2
LRP2 DGAT2 PAXX PRDM15 SKAP2 AQP3 BMAL2 KRT9 USH2A LHX1 ATP5MG WFDC8 WDR33 STAT6 FAU SPDYA CCNK ABHD12 KYNU DYRK2 ATP1A2 ZDHHC16 TFAM GTF2A2 TRAK1
SLCO4A1 BRF1 USP38 ZNFX1 RAB9A CTSA DDI2 ABTB3 GPR12 H2BC5 CNOT12 MPHOSPH8 SLK CFHR5 DAPK3 RLIM REDIC1 EXOC1 GUCA1A ERICH1 SLC37A3 ADGRD1 BANP FMO2 TIMCC
MED26 YWHAG GPRC5C PRDM4 PGBD1 LOC100128356 TGFBR2 TADA2B TCTA TMEM200A PDE6B ZZEF1 MKKS SUSD5 MYL12B ANXA4 GAD2 MYH3 CHD8 CYP21A2 TRAPPC5 DDA1 C5orf24 TRAF3IP3 SERPINB3
FLT4 TAF10 GDF6 KRT18 SPATA2 SLC25A21 NLRP2 SHC4 OR2F1 FGFRL1 SLC34A2 IP6K1 DRG2 WIZ GPR39 PCDH9 ANP32CP SUPT4H1 SCARA3 UBP1 PSMB1 NDP KCNK1 LRPPRC PSMC3IP

Decreased expression (300):
MCOLN2, B3GALT6, MAP4K5, ACER3, UBR5, STMN3, NSD2, PLSCR4, PIKFYVE, HRNR, C11orf58, HINT1, HEXB, UBA5, FBXL5, PACRGL, EHD3, MMP2, HDC, MTR, TMSB4X, DRGX, MGP, IGLV8-61, HPGD,
PPP5C, MEF2C, GPBP1L1, CSDE1, ARHGEF6, PLA2G7, PPP1R2, TMEM47, ATP9A, COMMD10, DPYD, ME1, PTGR2, SLC28A2, GNAI3, B3GNT7, AFAP1L2, PTPRK, RPLP0, SLITRK6, PDCD2, FCRL2, ADD3, TLK1, ACAD9,
TARS3, RAB8B, RNF141, NLRX1, MED21, DENND5A, STAM2, UBAP1, CLK4, AEBP2, DSCAML1, TMEM120B, GCDH, R3HDM1, PGPEP1L, DNAJC6, DCUN1D5, MGAT3, PAK1, RYBP, ZMYM4, CHRDL1, MED16, CTSW, RBPJ,
ITGB5, CSNK1G3, BTF3, PURB, AMELY, CIBAR1, ATXN10, SH2D1A, ZNF177, MYO5A, BBS2, FBXO22, SRI, OSBPL1A, ADAMDEC1, CKAP4, CHPT1, FADS1, LRRC34, NOL9, ZNF146, LMCD1, HAPLN1, ATP11B, NUMB,
ZNF649, CREBZF, RANBP9, SERGEF, MEX3A, POLR1B, RPS13, RSBN1, H2BW1, RSAD2, NUDT9, CRTC3, ANXA11, SMARCA1, ZFAND5, APOB, ZNF501, SRRM4, CLSTN2, SHISA5, RFC1, DZIP3, STK3, CNRIP1, EBPL,
CD302, CHD3, IKBKB, GABARAPL2, PRELID2, ZDHHC22, SPTBN1, P4HA1, C9orf72, KRTAP15-1, ETFA, LAMP2, GABBR1, KLHL8, NARS2, TRIT1, SH3PXD2A, SOX10, ITM2C, ZBED5, TMED5, KANK3, PDE6A, ST20, TIMP3,
EHD4, ALPL, IGFBP7, LRP3, LIN9, AZIN1, ZFP62, STAG3L3, METRN, WIPF1, ASCL2, RPL39, ALDH3B2, HAGHL, LEF1, IQCH, PIGX, CHST3, MZT1, PRKD1, OSMR, ZNF281, SETD6, SNORA23, AKT2,
DGAT1, GTF2E2, ZNF626, HACD4, ESRP1, BGN, PAN3, SCRN2, OLFML2A, ITGB3, HMBS, TRIM2, RBM18, TSPAN13, RAB31, OCRL, CALCB, PRIM1, ANXA7, SUB1, ADAMTS7, MAP6, TTTY5, STXBP2, RPTOR,
ZC3H14, POU6F1, YES1, LSM12, TSGA10, SMPD2, GPSM1, CIMIP2C, RALGAPB, COL14A1, ROCK2, SERTAD4, CMTM6, ZNF451, BAMBI, LOC100130927, GRAMD4, RO60, REL, FAM169A, STRA6, CREBL2, GRIA1, ACTN1, MRC2,
RBMS1, IRX2, B3GALT1, SCLT1, DOK4, APLP1, PTPRF, SPACA1, MRPL42, USP4, PRCP, MAML2, RPRD1A, LPCAT2, COCH, RPL9, FGFR2, DOCK7, SLC35D1, DNAJC24, SHOC2, TRPV4, CCDC85B, ANK3, SDHD,
AASDH, ZNF772, P4HA3, EIF2A, SMC6, MIPOL1, RXRB, FBXO7, KLHL5, SH3TC1, IPO5, SGMS2, TMEM129, AKR1C1, PMS1, NDFIP1, PDLIM2, SVIL, PARP15, MPHOSPH9, OSBPL10, D2HGDH, AK5, FAM114A2, CCDC71,
TECRL, IFT80, EFR3A, MATCAP2, SPAM1, LELP1, RIMOC1, MAF, PDLIM3, DACH1, DUOX2, ERBB3, DCUN1D4, MELTF, TMEM14C, OSBP, ZCCHC9, DAB2IP, CCNL2, RPL21, LOC100129831, DCAF4, WDR36, HOXC4, ANTXR1

Gene set: MAP4K5_knockdown_199_GSE61497
Study: GSE61497
Link: http://www.ncbi.nlm.nih.gov/geo/query/acc.cgi?acc=GSE61497
